MYC OE MOUSE GSE10954 CREEDSID GENE 184 DOWN
Mus musculus (genes given as human orthologs), ChEA3 benchmark signatures

Content: genes that go down after a single transcription factor is knocked out, knocked down or overexpressed (GEO study)

Genes (229):
ABLIM3, ACE, ACTC1, ACTN4, ADGRF5, AGER, AGPAT4, AKAP12, ALAS2, ALDH1A1, ALOX5AP, ANXA5, APLNR, AQP1, ARHGDIA, ARL3, ARPC3, ATF5, ATP5MK, ATP5PD, ATP5PF, ATP6V0C, BAG1, BGN, BPIFA1,
CALM1, CALR, CAPNS1, CCL5, CD74, CD99, CDC42BPG, CETN3, CFL1, CHCHD10, CHCHD2, CHMP2A, CNN2, CNN3, COL4A2, COX17, COX6C, COXFA4, CRIP1, CRIP2, CRYAB, CTDSP1, CYB5A, CYB5R3, DAD1,
DBI, DPT, DRAP1, DRC12, DYNLL2, ECSCR, EDF1, EGFL7, EGR1, EHD4, ELOVL1, EMP3, ESAM, FABP5, FCER1G, FKBP2, FOXJ1, FTH1, FXYD5, GABARAP, GIMAP4, GNAI2, GNG11, GNG5, GPIHBP1,
GPRC5A, GPX3, GSTM1, GSTM2, GSTP1, H2BC4, HCFC1R1, HIGD1C, HIGD2A, HSPB1, ICAM2, ID1, IER3, IFITM1, IFITM2, IFITM3, IFT43, IGFBP2, IGFBP7, IGHG1, INMT, ISCU, ISG20, KDELR2, KRT80,
KRTCAP2, LAMP1, LCN2, LGALS1, LHFPL6, LRRC8A, LTB, LY6E, MAP1LC3A, MAPK3, MFAP4, MGP, MLF2, MYH9, MYL12A, MYL7, MYL9, NDUFA1, NDUFA12, NDUFA2, NDUFA3, NDUFA5, NDUFA6, NDUFB10, NDUFB3,
NDUFB7, NDUFC1, NDUFS6, NDUFV3, NEDD8, NFKBIA, NHERF2, NR2F6, NUPR1, OST4, PCDHGA10, PDCD5, PDLIM2, PDPN, PEBP1, PHLDA1, PLTP, PLVAP, PODXL, POLR2K, POLR2L, PPIB, PPP1R14A, PRDX5, PRELP,
PRR13, PSMB6, PSMB7, RABAC1, RAMP2, RPL21, RPL23, RPL27A, RPL38, RPL41, RPLP1, RPLP2, RPS13, RPS14, RPS23, RPS24, RRAS, S100A10, S100A11, S100A13, S100A16, S100A4, S100A6, S100A8, S100A9,
SAT1, SCGB1A1, SCGB3A1, SCGB3A2, SCNN1A, SDC4, SEC61G, SELENOK, SELENOW, SEM1, SEMA3G, SEPTIN4, SFTPA1, SFTPB, SFTPD, SH3BGRL3, SMDT1, SNHG8, SNRPE, SNX3, SOD1, SPARC, SPOCK2, SRP14, TAGLN,
TAX1BP3, TBCA, TBCB, TCF21, TGFB1I1, THBD, TLE5, TMA7, TMEM176A, TMEM212, TMEM256, TMSB10, TNNT2, TNS2, TOMM6, TPPP3, TPT1, TYROBP, UBA52, UBXN1, UQCR11, UQCRB, UQCRH, VAMP8, VAT1,
VTI1B, WBP2, WFDC2, YPEL3
